PHA-00816795-7072
Homo sapiens, Harmonizome dataset CMAP Signatures of Differentially Expressed Genes for Small Molecules

Set type: small molecule perturbation
Association: gene-small molecule associations by differential expression of gene following small molecule perturbation
Measurement: gene expression by microarray

Increased expression (99):
- TTC38 (tetratricopeptide repeat domain 38)
- MBTD1 (mbt domain containing 1)
- CREB3L1 (cAMP responsive element binding protein 3 like 1)
- PEX1 (peroxisomal biogenesis factor 1)
- ZNF79 (zinc finger protein 79)
- KAZN (kazrin, periplakin interacting protein)
- HDAC7 (histone deacetylase 7)
- SOX12 (SRY-box transcription factor 12)
- NCLN (nicalin)
- TEDC2 (tubulin epsilon and delta complex 2)
- TECPR2 (tectonin beta-propeller repeat containing 2)
- BAG1 (BAG cochaperone 1)
- CACYBP (calcyclin binding protein)
- PSIP1 (PC4 and SRSF1 interacting protein 1)
- SIRT6 (sirtuin 6)
- ORAI3 (ORAI calcium release-activated calcium modulator 3)
- SH2D2A (SH2 domain containing 2A)
- CXCL5 (C-X-C motif chemokine ligand 5)
- H4C4 (H4 clustered histone 4)
- FLCN (folliculin)
- HIVEP1 (HIVEP zinc finger 1)
- ALG12 (ALG12 alpha-1,6-mannosyltransferase)
- EIF1 (eukaryotic translation initiation factor 1)
- TAGLN3 (transgelin 3)
- SHISAL1 (shisa like 1)
- SMAD6 (SMAD family member 6)
- CD70 (CD70 molecule)
- HOMER3 (homer scaffold protein 3)
- IL15RA (interleukin 15 receptor subunit alpha)
- EEF1D (eukaryotic translation elongation factor 1 delta)
- ARHGAP26 (Rho GTPase activating protein 26)
- CCRL2 (C-C motif chemokine receptor like 2)
- NCAPH2 (non-SMC condensin II complex subunit H2)
- TAOK1 (TAO kinase 1)
- ZMYND8 (zinc finger MYND-type containing 8)
- RNASE4 (ribonuclease A family member 4)
- LDB1 (LIM domain binding 1)
- AARSD1 (alanyl-tRNA synthetase domain containing 1)
- KLF2 (KLF transcription factor 2)
- LIMK2 (LIM domain kinase 2)
- DAZAP2 (DAZ associated protein 2)
- SSH3 (slingshot protein phosphatase 3)
- CTSF (cathepsin F)
- SRCAP (Snf2 related CREBBP activator protein)
- ACADSB (acyl-CoA dehydrogenase short/branched chain)
- SPTAN1 (spectrin alpha, non-erythrocytic 1)
- NHERF1 (NHERF family PDZ scaffold protein 1)
- TUBA3C (tubulin alpha 3c)
- RNF19B (ring finger protein 19B)
- DENND2D (DENN domain containing 2D)
- ILRUN (inflammation and lipid regulator with UBA-like and NBR1-like domains)
- DNAJB9 (DnaJ heat shock protein family (Hsp40) member B9)
- TOB2 (transducer of ERBB2, 2)
- ANOS1 (anosmin 1)
- SYT17 (synaptotagmin 17)
- CSF1R (colony stimulating factor 1 receptor)
- FAM174B (family with sequence similarity 174 member B)
- MGC12488
- NFAT5 (nuclear factor of activated T cells 5)
- MTUS1 (microtubule associated scaffold protein 1)
- B4GALT7 (beta-1,4-galactosyltransferase 7)
- ACOX3 (acyl-CoA oxidase 3, pristanoyl)
- ABCA7 (ATP binding cassette subfamily A member 7)
- BICRAL (BICRA like chromatin remodeling complex associated protein)
- MAGOH2P (mago homolog 2, pseudogene)
- RNF123 (ring finger protein 123)
- MFGE8 (milk fat globule EGF and factor V/VIII domain containing)
- UBQLN4 (ubiquilin 4)
- LRRK1 (leucine rich repeat kinase 1)
- PPT2 (palmitoyl-protein thioesterase 2)
- PGPEP1 (pyroglutamyl-peptidase I)
- SLC12A4 (solute carrier family 12 member 4)
- EPPK1 (epiplakin 1)
- WNK1 (WNK lysine deficient protein kinase 1)
- CES2 (carboxylesterase 2)
- MCM9 (minichromosome maintenance 9 homologous recombination repair factor)
- MED22 (mediator complex subunit 22)
- HLX (H2.0 like homeobox)
- JUN (Jun proto-oncogene, AP-1 transcription factor subunit)
- SNAPC4 (small nuclear RNA activating complex polypeptide 4)
- MXD4 (MAX dimerization protein 4)
- SMC1A (structural maintenance of chromosomes 1A)
- STK38L (serine/threonine kinase 38 like)
- NAAA (N-acylethanolamine acid amidase)
- PLA2G6 (phospholipase A2 group VI)
- PDCD6 (programmed cell death 6)
- ZNF254 (zinc finger protein 254)
- TBC1D4 (TBC1 domain family member 4)
- SYT1 (synaptotagmin 1)
- PDE4DIP (phosphodiesterase 4D interacting protein)
- HGH1 (HGH1 cochaperone)
- HYMAI (hydatidiform mole associated and imprinted)
- EGLN2 (egl-9 family hypoxia inducible factor 2)
- BIN1 (bridging integrator 1)
- RHBDD3 (rhomboid domain containing 3)
- DCAF1 (DDB1 and CUL4 associated factor 1)
- GNL3L (G protein nucleolar 3 like)
- RNF126P1 (ring finger protein 126 pseudogene 1)
- GNAQ (G protein subunit alpha q)

Decreased expression (98):
- NTSR1 (neurotensin receptor 1)
- ZNF197 (zinc finger protein 197)
- KDM8 (lysine demethylase 8 (putative))
- RABGGTA (Rab geranylgeranyltransferase subunit alpha)
- MTMR12 (myotubularin related protein 12)
- WWC2 (WW and C2 domain containing 2)
- ALS2CL (ALS2 C-terminal like)
- RPAP2 (RNA polymerase II associated protein 2)
- TSPAN1 (tetraspanin 1)
- IER3IP1 (immediate early response 3 interacting protein 1)
- ASB7 (ankyrin repeat and SOCS box containing 7)
- ZNF804A (zinc finger protein 804A)
- EFNA3 (ephrin A3)
- TMEM209 (transmembrane protein 209)
- FNTB (farnesyltransferase, CAAX box, subunit beta)
- NDE1 (nudE neurodevelopment protein 1)
- TIMM10B (translocase of inner mitochondrial membrane 10B)
- CCDC68 (coiled-coil domain containing 68)
- LOC390998
- CRYBA2 (crystallin beta A2)
- DENND2B (DENN domain containing 2B)
- ZNF606 (zinc finger protein 606)
- TNFRSF12A (TNF receptor superfamily member 12A)
- CYP27A1 (cytochrome P450 family 27 subfamily A member 1)
- SLC41A3 (solute carrier family 41 member 3)
- WDR91 (WD repeat domain 91)
- BCL9 (BCL9 transcription coactivator)
- CFAP44 (cilia and flagella associated protein 44)
- PLA2G15 (phospholipase A2 group XV)
- CNNM4 (cyclin and CBS domain divalent metal cation transport mediator 4)
- ATP8B2 (ATPase phospholipid transporting 8B2)
- ZBTB38 (zinc finger and BTB domain containing 38)
- DHX35 (DEAH-box helicase 35)
- MPDU1 (mannose-P-dolichol utilization defect 1)
- CLIP4 (CAP-Gly domain containing linker protein family member 4)
- CRY2 (cryptochrome circadian regulator 2)
- SLC25A40 (solute carrier family 25 member 40)
- MAP3K14 (mitogen-activated protein kinase kinase kinase 14)
- WDR25 (WD repeat domain 25)
- DEPTOR (DEP domain containing MTOR interacting protein)
- ZNF134 (zinc finger protein 134)
- IFT56 (intraflagellar transport 56)
- SLC25A23 (solute carrier family 25 member 23)
- MOXD1 (monooxygenase DBH like 1)
- NYNRIN (NYN domain and retroviral integrase containing)
- MON1B (MON1 vesicular trafficking associated B)
- DEF6 (DEF6 guanine nucleotide exchange factor)
- GABBR1 (gamma-aminobutyric acid type B receptor subunit 1)
- GARRE1 (granule associated Rac and RHOG effector 1)
- FLVCR2 (FLVCR choline and putative heme transporter 2)
- STAG3L4 (STAG3 cohesin complex component like 4 (pseudogene))
- DTX2 (deltex E3 ubiquitin ligase 2)
- TMEM62 (transmembrane protein 62)
- ARID3B (AT-rich interaction domain 3B)
- ANKFY1 (ankyrin repeat and FYVE domain containing 1)
- TNRC6B (trinucleotide repeat containing adaptor 6B)
- MANEA (mannosidase endo-alpha)
- ACTMAP (actin maturation protease)
- TRAPPC6A (trafficking protein particle complex subunit 6A)
- DDIT4 (DNA damage inducible transcript 4)
- GDAP1 (ganglioside induced differentiation associated protein 1)
- NID2 (nidogen 2)
- ZNF654 (zinc finger protein 654)
- CCDC85C (coiled-coil domain containing 85C)
- ZNF394 (zinc finger protein 394)
- PCSK7 (proprotein convertase subtilisin/kexin type 7)
- SNTA1 (syntrophin alpha 1)
- USP19 (ubiquitin specific peptidase 19)
- SHROOM2 (shroom family member 2)
- AATF (apoptosis antagonizing transcription factor)
- DNAJB2 (DnaJ heat shock protein family (Hsp40) member B2)
- BIK (BCL2 interacting killer)
- ZNF124 (zinc finger protein 124)
- CCDC6 (coiled-coil domain containing 6)
- PIN1 (peptidylprolyl cis/trans isomerase, NIMA-interacting 1)
- ZFHX3 (zinc finger homeobox 3)
- PLEKHO1 (pleckstrin homology domain containing O1)
- ELP3 (elongator acetyltransferase complex subunit 3)
- RASSF1 (Ras association domain family member 1)
- EEF2KMT (eukaryotic elongation factor 2 lysine methyltransferase)
- USP5 (ubiquitin specific peptidase 5)
- MICOS10P1 (MICOS10 pseudogene 1)
- MKLN1 (muskelin 1)
- CHML (CHM like Rab escort protein)
- CENPQ (centromere protein Q)
- ZNF324 (zinc finger protein 324)
- C1orf56 (chromosome 1 open reading frame 56)
- FSTL3 (follistatin like 3)
- UNC93B1 (unc-93B1 regulator of TLR signaling)
- GRAMD1C (GRAM domain containing 1C)
- CAND2 (cullin associated and neddylation dissociated 2 (putative))
- PCBP4 (poly(rC) binding protein 4)
- NEAT1 (nuclear paraspeckle assembly transcript 1)
- FBXW7 (F-box and WD repeat domain containing 7)
- ARL15 (ARF like GTPase 15)
- ANG (angiogenin)
- FZD8 (frizzled class receptor 8)
- GABPA (GA binding protein transcription factor subunit alpha)
